Organism: Homo sapiens
Source: Harmonizome dataset CMAP Signatures of Differentially Expressed Genes for Small Molecules
Set type: small molecule perturbation
Association: gene-small molecule associations by differential expression of gene following small molecule perturbation
Measurement: gene expression by microarray

Increased expression (99):
- FABP3 (fatty acid binding protein 3)
- RIMBP2 (RIMS binding protein 2)
- PIGC (phosphatidylinositol glycan anchor biosynthesis class C)
- MAG (myelin associated glycoprotein)
- HTR7P1 (5-hydroxytryptamine receptor 7 pseudogene 1)
- AZGP1 (alpha-2-glycoprotein 1, zinc-binding)
- DCBLD2 (discoidin, CUB and LCCL domain containing 2)
- COL10A1 (collagen type X alpha 1 chain)
- CD14 (CD14 molecule)
- BCL11A (BCL11 transcription factor A)
- C8A (complement C8 alpha chain)
- HOXB6 (homeobox B6)
- SAMD4A (sterile alpha motif domain containing 4A)
- SYN2 (synapsin II)
- OR1G1 (olfactory receptor family 1 subfamily G member 1)
- XAF1 (XIAP associated factor 1)
- FLJ11292
- PTGER3 (prostaglandin E receptor 3)
- STATH (statherin)
- APOC4 (apolipoprotein C4)
- ARTN (artemin)
- GNRH2 (gonadotropin releasing hormone 2)
- STAT2 (signal transducer and activator of transcription 2)
- OSMR (oncostatin M receptor)
- STEAP4 (STEAP4 metalloreductase)
- NRL (neural retina leucine zipper)
- VAC14 (VAC14 component of PIKFYVE complex)
- ZNF45 (zinc finger protein 45)
- PRTN3 (proteinase 3)
- E2F5 (E2F transcription factor 5)
- NOL10 (nucleolar protein 10)
- LINC00574 (long independently transcribed non-coding RNA 574)
- C10orf95 (chromosome 10 open reading frame 95)
- NEUROG2 (neurogenin 2)
- AMACR (alpha-methylacyl-CoA racemase)
- FAM106A (family with sequence similarity 106 member A)
- FOXG1 (forkhead box G1)
- CD22 (CD22 molecule)
- IL21 (interleukin 21)
- SLC6A6 (solute carrier family 6 member 6)
- MUC5AC (mucin 5AC, oligomeric mucus/gel-forming)
- PVR (PVR cell adhesion molecule)
- CFAP43 (cilia and flagella associated protein 43)
- HLA-DPA1 (major histocompatibility complex, class II, DP alpha 1)
- PRSS21 (serine protease 21)
- SFRP1 (secreted frizzled related protein 1)
- CCDC30 (coiled-coil domain containing 30)
- GM2A (ganglioside GM2 activator)
- OBSCN (obscurin, cytoskeletal calmodulin and titin-interacting RhoGEF)
- SLCO2A1 (solute carrier organic anion transporter family member 2A1)
- EPYC (epiphycan)
- DRD1 (dopamine receptor D1)
- SPTBN5 (spectrin beta, non-erythrocytic 5)
- VPS13A (vacuolar protein sorting 13 homolog A)
- PDLIM4 (PDZ and LIM domain 4)
- NT5M (5',3'-nucleotidase, mitochondrial)
- CLPS (colipase)
- BTF3P11 (basic transcription factor 3 pseudogene 11)
- BTN3A3 (butyrophilin subfamily 3 member A3)
- S1PR4 (sphingosine-1-phosphate receptor 4)
- TNFRSF9 (TNF receptor superfamily member 9)
- CCDC40 (coiled-coil domain 40 molecular ruler complex subunit)
- HNRNPDL (heterogeneous nuclear ribonucleoprotein D like)
- SETD1A (SET domain containing 1A, histone lysine methyltransferase)
- EBF2 (EBF transcription factor 2)
- AIRE (autoimmune regulator)
- INO80D (INO80 complex subunit D)
- IRF4 (interferon regulatory factor 4)
- GABARAPL1 (GABA type A receptor associated protein like 1)
- RASAL2 (RAS protein activator like 2)
- HAPLN1 (hyaluronan and proteoglycan link protein 1)
- MYCN (MYCN proto-oncogene, bHLH transcription factor)
- TAPBPL (TAP binding protein like)
- FGF20 (fibroblast growth factor 20)
- B4GALT6 (beta-1,4-galactosyltransferase 6)
- PMP2 (peripheral myelin protein 2)
- AFDN (afadin, adherens junction formation factor)
- CYP4F8 (cytochrome P450 family 4 subfamily F member 8)
- ZBBX (zinc finger B-box domain containing)
- HLA-DQA1 (major histocompatibility complex, class II, DQ alpha 1)
- PRKCA (protein kinase C alpha)
- MAOA (monoamine oxidase A)
- CXCL8 (C-X-C motif chemokine ligand 8)
- SLC22A7 (solute carrier family 22 member 7)
- TRAT1 (T cell receptor associated transmembrane adaptor 1)
- CELSR1 (cadherin EGF LAG seven-pass G-type receptor 1)
- PRKCE (protein kinase C epsilon)
- CCL24 (C-C motif chemokine ligand 24)
- OR2H2 (olfactory receptor family 2 subfamily H member 2)
- NRP2 (neuropilin 2)
- GLI2 (GLI family zinc finger 2)
- GCNT4 (glucosaminyl (N-acetyl) transferase 4)
- CD38 (CD38 molecule)
- SLC10A1 (solute carrier family 10 member 1)
- MUC6 (mucin 6, oligomeric mucus/gel-forming (gene/pseudogene))
- SP100 (SP100 nuclear body protein)
- NR4A3 (nuclear receptor subfamily 4 group A member 3)
- FH (fumarate hydratase)
- RASGRF1 (Ras protein specific guanine nucleotide releasing factor 1)

Decreased expression (100):
ZNF408, LRRC37A3, AP1S1, PIBF1, MGC12488, CLSPN, PGAP1, LDHB, ITGA3, EIF5A2, ROBO1, TRAPPC13, CENPQ, GID4, KBTBD11, GUSBP3, ETAA1, RPRM, ERN2, ZNF16, ANP32A-IT1, PALS2, MSANTD2, CYP1A1, C21orf91,
AP3M2, LINC00115, SLC17A5, DCAF13, ZNF329, KLHL26, PODXL2, PLEKHB1, ADGRG2, SUZ12P1, PPP1R3C, LYZ, RBL1, SLC44A1, FLJ22184, CASP3, SKA1, RPGR, SRGN, GMPR, THBS3, ALPK1, PRRG4, GRTP1, HIRA,
ARHGDIB, MPO, MAFB, BCL2L2, RAD54L2, ANXA2P3, ZNF573, CISH, ALOX5AP, MRNIP, PDZRN3, A4GALT, ATAD5, SOCS7, ATG9A, PTPRU, SDC3, GPRASP3, IPO8, TRAIP, SEMA4D, ITGA10, SNAPC2, TUBA3C, STAG3L4,
IL17RA, ZNF34, BMP4, LZTR1, STX1A, NAV2, ZDHHC24, FKBP14, FERRY3, PLEKHA6, TNKS2, ZNF219, H2AC13, ZNF696, POLR1B, POLH, KIF13A, CLUHP3, PARP16, FPGS, ZNF813, RNF123, LINS1, TUBB2A, EEF2KMT

Gene list: albendazole-3164
